ZNF230
Homo sapiens, CM4AI KOLF21J CRISPRi Gene Perturbation Atlas, Harmonizome

Up-regulated genes (241):
ABCA9 ACKR5 ACOT8 ADAM12 ADAT3 ADCK1 ADCY6 AHSP ALKBH1 AMBP AMHR2 AMTN ANGPTL6 ANKRD65 ANTXRL ANXA2 APOBEC1 APOLD1 ARMH2 ASB17 BAMBI BCKDHB BOLL C13orf46 C18orf63
C22orf31 C6orf58 CATSPERH CAVIN2 CCDC170 CCNA1 CCR1 CCR4 CD200R1 CEACAM8 CFAP47 CHRNG CIB3 CIB4 CIMAP1D CLEC6A COG8 COPG2 CPNE8 CRB1 CREBL2 CST9L CTXND1 CUL7 CYP11A1
CYP4A22 CYTH4 DCAKD DDOST DDX4 DEFB107B DHRS11 DISC1 DMRT1 DNAH2 DNAJC17 DNAJC5B DYNAP EBF2 EPX ERICH3 ERICH6B ERVV-2 EZHIP FABP12 FAM153A FAM186A FBXL20 FER1L6 FOSB
FOXRED2 GALNT5 GDA GDNF GIMAP1 GIPC3 GJA9 GJB5 GMFG GOLGA6L7 GPR75 GPRC5D GRAP2 GRK3 GSS GYG2 H3C3 H4C14 HAL HIC1 HLA-DOB HLA-DRB5 HPCAL4 HS3ST6 IGSF3
IL22RA1 IL23R IRF6 IZUMO2 KASH5 KCNA5 KCNS1 KCNT2 KLHL1 KLK3 KLRF2 KRABD1 KRT80 LDLRAD1 LRRC19 LRRC73 LRRD1 LRRN4CL LVRN LY6G6C LY6L MADD MAK16 MAT2B MC1R
MEPE MFHAS1 MFSD6 MIDEAS MINDY4B MKLN1 MOG MSMO1 MT1A MUC20 MUC5B MUSK MYH7B NDUFA8 NHERF2 NPIPB4 NTRK2 NUDT18 NUGGC NUTM2F OLFML2B OPALIN OPRM1 OR51L1 OR52A5
OR52H1 OTP OXCT2 PC PCDH12 PCDHB13 PCDHGA4 PCGF2 PDCD1 PHOX2A PIK3CB PIK3R6 PLA2G4C PLIN4 PODN POU3F2 PSEN2 PSMA8 PTGDS RAB40A RAB7A RASA4B RGMB RIBC2 RIC1
RINL RLBP1 RMDN2 RNF39 ROPN1B RPA4 SAMD5 SAP30BP SCML4 SCO1 SERGEF SESTD1 SIAH3 SIRT4 SLC12A3 SLC17A8 SLC33A2 SLC45A2 SLC5A7 SLC7A13 SLC7A3 SLC7A9 SLC9B1 SMAD5 SMPD1
SORCS1 SOSTDC1 SOX30 SPATA25 SPINT3 SPRY3 STC2 SYTL4 TAS2R30 TAS2R5 TBC1D10C TBX20 TDRD9 TEX19 THRSP TLCD2 TMEM132B TMPRSS12 TMPRSS7 TNNI1 TOR3A TPPP3 TRA2A TRIM15 TRIM7
TRMT1L TRMT2B TSPAN32 TTC16 UCP1 UROC1 VN1R1 VPS29 VTN WEE2 WNT11 XPC ZG16B ZNF467 ZNF624 ZNF843
